# ITGB4

Organism: Homo sapiens
Source: Harmonizome dataset LINCS L1000 CMAP CRISPR Knockout Consensus Signatures
Set type: gene perturbation
Association: gene-gene associations by differential expression of gene A following perturbation of gene B
Measurement: gene expression by L1000 assay

integrin, beta 4. Integrins are heterodimers comprised of alpha and beta subunits, that are noncovalently associated transmembrane glycoprotein receptors. Different combinations of alpha and beta polypeptides form complexes that vary in their ligand-binding specificities. Integrins mediate cell-matrix or cell-cell adhesion, and transduced signals that regulate gene expression and cell growth. This gene encodes the integrin beta 4 subunit, a receptor for the laminins. This subunit tends to associate with alpha 6 subunit and is likely to play a pivotal role in the biology of invasive carcinoma. Mutations in this gene are associated with epidermolysis bullosa with pyloric atresia. Multiple alternatively spliced transcript variants encoding distinct isoforms have been found for this gene. [provided by RefSeq, Jul 2008] (NCBI Entrez Gene Database, 3691)

Increased expression (249):
SSBP2, RPS4Y1, SIRT3, NFATC3, SYBU, SCGB1D2, BGN, LSM5, MGP, COL3A1, CPT1A, IL17RB, CXCL14, PTGS2, AEBP1, SCGB2A2, ARHGAP29, SELENOP, NPY1R, IMPA2, CDC20, THBS4, HELLS, COL1A2, IGFBP5,
RNASE1, PTPRN2, HOXC6, COMP, TMT1A, MBD1, LEF1, PRKDC, MAOB, KDM5D, FKBP9, HEPH, AP2A2, TYMS, EIF1AY, SORL1, ADGRF5, COL14A1, PUF60, FGFR1, TSPAN7, DCLK1, MMP1, NLGN4X, RAPGEF5,
TUBB2B, RBBP8, DACH1, KCNE4, HADHA, CLEC11A, GPM6B, NID1, INSIG1, RAPSN, ASS1, SCNN1A, DHCR24, BCAT2, EPCAM, TBL1XR1, ABCD3, BARD1, AZU1, NFIB, TTC39A, ANK2, CBX5, LAMP5, AGTR1,
DPYSL2, RET, ANPEP, NTRK2, PAXIP1, PBX3, HOXC10, GPSM2, MMP3, CD93, THY1, TNFSF13B, CALCA, MAGED1, TNFAIP6, SCUBE2, ABAT, IL13RA2, ICMT, ZBTB18, LDLRAD4, SPRED2, MATN2, ZNF423, REEP1,
RGS5, SCGB2A1, DIXDC1, TSPAN8, C2CD5, HMGB3, GAS1, BAHCC1, COL18A1, SPRY1, LGR5, AQP1, ATP8B1, CRIP2, TPSAB1, CBX1, DHFR, PRUNE2, ELN, ID4, MYB, PCOLCE, NSD2, SERPINA1, OLFM1,
MTUS1, SPON1, ESR1, FRZB, LDB2, GRAMD1C, CLDN3, MCM7, BEX1, ACAD8, RAD21, NAT1, LPCAT1, MELK, ASPN, CDKN2C, IGFBP2, CP, NUSAP1, SLC43A3, COLEC12, CCN2, INSR, FBLN2, ZBTB20,
KHK, NECTIN3, FANCG, KHDRBS3, ZNF160, ARID1A, SERINC5, ARID4A, CDKN1B, GTSE1, POLE2, HAUS2, CDH11, TRMT5, ASRGL1, PRDX2, EVA1B, STK26, DNMT1, EGLN3, NUP210, ATP1A1, ARL4A, CEACAM5, SOBP,
MEN1, FAR2, RTN1, ZBTB16, H2AZ1, KAZN, HMGB2, HBB, GGCT, ADIRF, TMSB15A, NPIPB3, CLU, RPA1, COL6A3, COL4A3, LOXL1, ISYNA1, CPA3, PDGFRL, CYFIP2, CDC7, CADPS2, ITGBL1, NDP,
SLC3A1, SORD, CPSF1, ADAMTS3, PDGFC, HNRNPA2B1, DESI1, SPRY4, LBR, FABP1, GLDC, C14orf132, PTP4A2, RRAGA, ZNF22, ZNF329, SAP30, CDH5, APLP2, XYLT1, DEGS1, ITPRID2, HMGB1, TRIM28, SH3YL1,
CDC42EP3, FASN, SCAND1, FKBP1B, CABIN1, SUZ12, FOXM1, LRIG1, CBX3, RALBP1, NCOA6, SCRIB, KCND3, SNX1, FCGR2A, KIF15, ANGPTL2, SCN3A, THAP9-AS1, SNRPA, CCNF, KIF14, ST6GAL1, COL2A1

Decreased expression (250):
S100A8, CXCL8, SIK1, ATP6V1D, S100A9, SGK1, GNAS, KYNU, IKBKE, KRT13, SPRR3, KRT7, AKR1B10, C3, TNFAIP3, LCN2, ANXA1, XIC, CXCL10, NIBAN1, CDH3, TCN1, CXCL13, UPK1B, S100A7,
PSCA, PLEK2, GZMK, S100A10, GPRC5A, TGM2, CTSS, GPNMB, CXCL9, CD59, TACSTD2, TUFT1, BCL2A1, TFF1, ATF3, CD48, IL7R, CREM, OPTN, IL1RN, H2BC12, TRIM16, SRC, CD52, CDKN1A,
JUNB, PRAME, KLRB1, PERP, KRT6A, GPX3, ADAMDEC1, ISG20, HACD1, AMIGO2, LITAF, LXN, POLDIP2, PITX1, RARRES1, WASHC4, SERPINB2, L1CAM, STX7, KRT17, CD40, SERPINB1, PI3, ZC3H12A, YPEL5,
QPCT, TGFBI, SERPINB8, H1-2, CLCA4, KRT5, CNTN1, CSTA, GABRP, EVI2A, PEA15, GPR137B, RND3, MAP1LC3B, BASP1, MAL, TNFSF10, CCL5, SAMHD1, H2BC5, GPX2, MS4A1, ADAM10, IGF2BP3, S100P,
EIF5A, HSPA1A, IL2RB, TFPI2, ACTG2, LTF, PRSS23, GZMA, AVPI1, LINC00623, MITF, CAPG, KLF2, PTP4A1, MVP, HDDC2, HLA-DQA1, JMJD6, LBH, NLRP2, ALDH3A1, CXCL5, GM2A, FUCA1, FXYD3,
C1S, TIMM22, FKBP11, MIR22HG, SNX3, KRT6B, AKR1B1, IFI27, EDN3, MAP7, ALDH1A1, LYPD3, MAFF, ITK, S100A12, ANXA10, MAPK1IP1L, GLIPR1, ROBO1, DHRS9, SCEL, SLC6A14, S100A2, PHACTR2, GSAP,
NR4A3, PRPF18, IL1B, RHCG, CXCL11, CYP24A1, TPD52L1, MFSD1, HSPB8, REEP5, CNN1, SLC38A1, GALNT14, DUSP2, CD53, POU2AF1, CD74, FOSL2, LGALS2, ADGRE1, BSG, NR3C1, IL18, CORO1C, IDO1,
PLAUR, SPRR1B, CCR5, TAGLN2, PLBD1, VEGFC, AHSA1, FSTL3, SERPINA3, KRT81, BDNF, CD83, ARL6IP5, CEBPB, STAM, SLPI, F2RL1, HMOX1, SPRR1A, ADM, SKAP2, ST3GAL5, GSN, CXCL2, CD8A,
CTSB, FOXF2, ZBTB38, ABHD4, TMEM158, NR4A1, PPP1R15A, SERPINB5, RRS1, GNLY, MBL2, ATOX1, PSAP, CLIC3, MMP9, SCARB2, ATP5MJ, PTRH2, TSC22D2, GABRA5, HSPB1, IFNGR1, STAT4, LGALS3BP, INA,
GNG11, TP63, PRNP, MYO5A, CALB2, ATP5F1C, PTGES, ANXA2P2, WSB2, SH3BGRL, CD27, YRDC, GBP2, P4HA2, PIP4K2A, SLC29A3, NUAK1, IER5, PRKCQ, BBX, TSC22D1, COL7A1, CXCL1, HLA-F, KLF4

Link: https://ncbi.nlm.nih.gov/gene/3691
